Organism: Mus musculus
Source: Enrichr library HDSigDB Mouse 2021
Set type: gene signatures collected for Huntington's disease research
Resource: https://www.hdinhd.org/

Genes (360):
Syt9, Cdca7l, Il1rap, Pex5l, Ly6g6f, Chodl, Adra1d, Mpp7, Ttyh2, Dusp1, Osbpl1a, Grk4, Aldh1a7, Rgs6, Pygm, Pkd2l1, Gpr37, Igsf9b, Tnnt1, Oxtr, Camk1g, Hapln4, Fhdc1, Slc16a1, Kctd3,
Fermt2, Slc6a11, Sin3b, Kcnk2, Tpm2, Fuz, Vwa1, Shisa8, Cldn14, Nmur2, Npr1, Eif5a2, Actl10, Lsp1, Tcerg1l, Hhatl, Hs3st1, Lad1, Aass, Plpp3, Arhgap6, Proser3, Plcl1, Adck5, Arhgap29,
Dmp1, Pla2g7, Amz1, Dpf1, Brsk1, Zfp57, Cerk, Kcnip3, Gatm, Fgf9, Mal, Slc6a8, Ndrg2, Hsd11b1, Natd1, Pmp22, Sema7a, Cat, Ndrg1, Galnt11, Sstr5, Abhd1, Rhog, Rxrg, Qdpr,
Tmem25, Ppp1r16b, Padi2, Bhlhe40, Kash5, Ttyh1, Fzd6, Efhd1, Fa2h, Tnfrsf13c, Vav3, Smad7, Slc34a3, Gpc4, Hcrtr2, Npr3, Epha8, Pcdh8, Ascl4, Neat1, Sema3f, Itgad, Pdlim2, Mei4, Gabbr1,
Sparcl1, Tnfaip2, Ccdc152, Cdkn1c, Bhlhe41, Ankrd29, Matn2, Irx1, Acsl6, Myorg, Sulf1, Col5a2, Gpat2, Nectin4, Etnppl, Ccp110, Kcnc3, Scn4b, Serpind1, Acy3, Shtn1, Rcbtb1, Arpc1b, Radx, Hapln2,
Erbb3, Cd200, Coro2b, Aldoc, Drc1, P4ha3, Plekhd1, Dapk2, Atp8b1, Tfpi2, Cdc42ep2, Kcnk13, Map6d1, Dcaf12l2, Gal, Kif1c, Fnbp1, Tmem150a, Nefm, Plpp2, Syt6, Klk6, Tnfaip6, St6galnac3, Cldn11,
Cd82, Myoc, Crip2, Tmc7, Kcnj10, Erg, Rftn1, Vegfa, Cdc7, Arsg, Adarb1, Cfap410, Krt15, Slc38a2, Tmod1, Tafa3, Ecel1, Aifm3, Casq2, Rsrc1, Smoc1, Efs, Acsl3, Glra2, Csrp1,
Atp2a3, Gimap6, Tmem63a, Tspan9, Lrig1, Snap25, Ahcyl1, Gja1, Arhgap36, Cnga3, Rnf145, Kcnn1, Ano1, Pcp4l1, Cpe, Mme, Sstr1, Ppl, Septin7, Tekt2, Sox8, Chdh, Acss2, Cpne4, Myh6,
Pip4k2a, Gjc3, Trpc7, Litaf, Fmo1, E2f1, Baalc, Bin1, Nat8l, Dhcr7, Tspan2, Slc7a3, Tmc6, Pitpnc1, Elmo1, S100a9, Adamtsl5, Kcnab2, Pcp4, Cytip, Fam163a, Erbin, Npy1r, Fth1, Angpt1,
Bub1b, Itga7, Abhd12b, Lrrtm3, Arc, Ak4, Mbp, Lhfpl3, Arfgap3, Celf6, Fads2, Lgi4, Fam53b, Smarca1, Shank3, Retsat, Sfxn5, Npy5r, Kcng4, Dll4, Glul, Inpp5j, Adrb1, Fstl1, Parp12,
Cpne9, Cd300e, Marcksl1, Esrrb, Smpx, Rab26, Lynx1, Padi1, Ncs1, Slain1, Necab3, Fam107b, Pitpna, Magel2, Pls1, Efna5, Plp1, Tspan11, Mcm6, Vav2, Kcna1, Gna12, Galnt10, Ghitm, Jpt2,
Irs4, Scrt1, Cdk19, Esrrg, Rab37, Gab1, Acad11, Brs3, Insig1, Pacs2, Flot2, Gprc5b, Trim36, Slc20a1, Acer2, Fzd10, Cdk16, Mobp, Slc38a8, Col9a2, Oprk1, Tprkb, Trim59, Tmbim1, E2f2,
Ogdhl, Ypel2, Arrdc3, Dync1i2, Aqp4, Rimkla, Flt3, Tmc3, Grm3, Grin2c, P2rx5, Slc45a3, Nrip3, Ccdc148, Atp1a2, Anapc5, Rec8, Fgfr2, Npy2r, Slc24a2, Kcne4, Dusp7, Pllp, Cplx1, Abhd3,
Atp1b2, Rasgrp3, Piga, Pecam1, Appl2, Fads1, Calcr, Plagl1, Ankrd6, Flnc, Pde8a, Vamp1, Kcnab3, Tyro3, Frmd8, Btbd16, Rag1, Spx, Phlpp1, Aspa, Nefh, Kif13b, Il33, Akain1, Vat1,
Sack1d, Nphp1, Prr18, Rassf2, Unc5b, Mcam, Desi1, Plekhh1, S1pr1, Slc6a9

Gene list: Differentially Expressed Genes In Hypothalamus/Thalamus Of HD Q175 Mice PMID26900923
Study: PMID:26900923
